Gene list: LJP006 HME1 3H-JW-7-24-1-3.33
Species: Homo sapiens
Database: Enrichr library LINCS L1000 Chem Pert
Set type: genes differentially expressed after treatment with a drug or compound
Resource: https://clue.io/

Up-regulated or higher (53):
- ANK3 (ankyrin 3)
- ARHGEF2 (Rho/Rac guanine nucleotide exchange factor 2)
- ARID5B (AT-rich interaction domain 5B)
- AUTS2 (activator of transcription and developmental regulator AUTS2)
- BTG1 (BTG anti-proliferation factor 1)
- CBLB (Cbl proto-oncogene B)
- CCL4 (C-C motif chemokine ligand 4)
- CD79A (CD79a molecule)
- CD9 (CD9 molecule)
- CDKN1A (cyclin dependent kinase inhibitor 1A)
- CEACAM6 (CEA cell adhesion molecule 6)
- CHI3L1 (chitinase 3 like 1)
- CHIC2 (cysteine rich hydrophobic domain 2)
- CHRDL1 (chordin like 1)
- CXCL2 (C-X-C motif chemokine ligand 2)
- CXCL3 (C-X-C motif chemokine ligand 3)
- CXCL8 (C-X-C motif chemokine ligand 8)
- DNAJB2 (DnaJ heat shock protein family (Hsp40) member B2)
- DUSP2 (dual specificity phosphatase 2)
- EGR3 (early growth response 3)
- FGFR4 (fibroblast growth factor receptor 4)
- GADD45A (growth arrest and DNA damage inducible alpha)
- GADD45B (growth arrest and DNA damage inducible beta)
- GSAP (gamma-secretase activating protein)
- H2AC6 (H2A clustered histone 6)
- HLA-DPA1 (major histocompatibility complex, class II, DP alpha 1)
- HLA-DPB1 (major histocompatibility complex, class II, DP beta 1)
- ICAM1 (intercellular adhesion molecule 1)
- IER3 (immediate early response 3)
- IGHD (immunoglobulin heavy constant delta)
- IGHM (immunoglobulin heavy constant mu)
- IL1B (interleukin 1 beta)
- ISG20 (interferon stimulated exonuclease gene 20)
- JADE2 (jade family PHD finger 2)
- MAFF (MAF bZIP transcription factor F)
- MET (MET proto-oncogene, receptor tyrosine kinase)
- MME (membrane metalloendopeptidase)
- MMP9 (matrix metallopeptidase 9)
- NEFL (neurofilament light chain)
- PDE4DIP (phosphodiesterase 4D interacting protein)
- POU2AF1 (POU class 2 homeobox associating factor 1)
- PPBP (pro-platelet basic protein)
- PPP1R15A (protein phosphatase 1 regulatory subunit 15A)
- PTGS2 (prostaglandin-endoperoxide synthase 2)
- PTN (pleiotrophin)
- RARRES1 (retinoic acid receptor responder 1)
- RGCC (regulator of cell cycle)
- SLC1A1 (solute carrier family 1 member 1)
- SLC2A3 (solute carrier family 2 member 3)
- STX1A (syntaxin 1A)
- TSC22D3 (TSC22 domain family member 3)
- TUBB6 (tubulin beta 6 class V)
- ZIC1 (Zic family zinc finger 1)

Down-regulated or lower (28):
- AHR (aryl hydrocarbon receptor)
- AXL (AXL receptor tyrosine kinase)
- CCND1 (cyclin D1)
- CCR2 (C-C motif chemokine receptor 2)
- CD93 (CD93 molecule)
- CDC25A (cell division cycle 25A)
- CKLF (chemokine like factor)
- CSRP1 (cysteine and glycine rich protein 1)
- CSTA (cystatin A)
- DDIT4 (DNA damage inducible transcript 4)
- DENND1B (DENN domain containing 1B)
- EEF1A2 (eukaryotic translation elongation factor 1 alpha 2)
- GINS1 (GINS complex subunit 1)
- ID1 (inhibitor of DNA binding 1)
- INSM1 (INSM transcriptional repressor 1)
- LAPTM4B (lysosomal protein transmembrane 4 beta)
- LGALS3BP (galectin 3 binding protein)
- MAP7 (microtubule associated protein 7)
- MAT2A (methionine adenosyltransferase 2A)
- PTGDS (prostaglandin D2 synthase)
- RAB11FIP1 (RAB11 family interacting protein 1)
- RGS5 (regulator of G protein signaling 5)
- RPS11 (ribosomal protein S11)
- RRS1 (regulator of ribosome synthesis 1)
- SLC1A4 (solute carrier family 1 member 4)
- TF (transferrin)
- XIST (X inactive specific transcript)
- YTHDF1 (YTH N6-methyladenosine RNA binding protein F1)
